Set: CPC009 HCC515 6H-BRD-K70871370-10.0
Species: Homo sapiens
Database: Enrichr library LINCS L1000 Chem Pert
Set type: genes differentially expressed after treatment with a drug or compound
Resource: https://clue.io/

Up-regulated or higher (35):
- DERA (deoxyribose-phosphate aldolase)
- B4GALT3 (beta-1,4-galactosyltransferase 3)
- ESYT1 (extended synaptotagmin 1)
- TARBP1 (tRNA guanosine 2 -O-methyltransferase TARBP1)
- RRP1B (ribosomal RNA processing 1B)
- REX1BD (required for excision 1-B domain containing)
- ZNF821 (zinc finger protein 821)
- AP3S2 (adaptor related protein complex 3 subunit sigma 2)
- KLHL21 (kelch like family member 21)
- MACF1 (microtubule actin crosslinking factor 1)
- FAM184A (family with sequence similarity 184 member A)
- ADAMTS2 (ADAM metallopeptidase with thrombospondin type 1 motif 2)
- ARL6IP4 (ARF like GTPase 6 interacting protein 4)
- AMACR (alpha-methylacyl-CoA racemase)
- C2 (complement C2)
- MEST (mesoderm specific transcript)
- APOF (apolipoprotein F)
- ALDOB (aldolase, fructose-bisphosphate B)
- ASIC2 (acid sensing ion channel subunit 2)
- CLTB (clathrin light chain B)
- COL4A3 (collagen type IV alpha 3 chain)
- LOC100499177
- ETAA1 (ETAA1 activator of ATR kinase)
- APBB2 (amyloid beta precursor protein binding family B member 2)
- NT5DC2 (5'-nucleotidase domain containing 2)
- PRSS23 (serine protease 23)
- ARMH3 (armadillo like helical domain containing 3)
- CIRBP (cold inducible RNA binding protein)
- UGDH (UDP-glucose 6-dehydrogenase)
- CTRB2 (chymotrypsinogen B2)
- COCH (cochlin)
- AQP1 (aquaporin 1 (Colton blood group))
- AOAH (acyloxyacyl hydrolase)
- LAMP5 (lysosome associated membrane protein 5)
- NFIB (nuclear factor I B)

Down-regulated or lower (38):
HUNK, ABI2, ACAA2, COPS7B, TBC1D1, L1CAM, NOX4, FSD1, NRP2, DIPK1A, PTMA, NRF1, CALU, ALDOA, ATP5MJ, COPZ1, NR4A3, TMEM106C, DNMT1, DCAF11, CLEC1B, NR4A2, IPO7, CACNA1I, DPYSL4,
ADRB3, ULK2, GFAP, KDM6A, ACSF2, TP53BP1, CUL9, PRKCI, BLTP1, IFNW1, IDUA, DTX2, AMDHD2
